Gene list: GSE174498,GSE174500 2 V 8 ASPARAGINASE HUMAN
Species: Homo sapiens
Database: Enrichr library RummaGEO DrugPerturbations 2025
Study: GSE174498, GSE174500
Set type: genes differentially expressed after treatment with a drug or compound
Resource: https://rummageo.com/

Up-regulated or higher (963):
AARS1, AASS, ABAT, ABHD10, ABHD4, ABI3, ABLIM1, ABTB3, ACACB, ACBD5, ACCS, ACOT11, ACOT9, ACRBP, ACSM4, ACY3, ADAMTSL2, ADCY7, ADGRE2, ADGRG5, ADGRG7, ADI1, ADPRH, ADPRHL1, ADRB2,
AFAP1L2, AFF3, AGA, AGAP9, AGPS, AGRP, AHI1, AIF1, AIG1, AKAP3, ALDH3B1, ALDH7A1, ALOX12B, ALPL, AMPD3, ANGPT4, ANK2, ANKLE1, ANKRA2, ANKRD18B, ANKRD6, ANO9, ANPEP, ANXA2R, ANXA5,
APBB3, APOBEC3H, APOBR, APOC2, APOL6, AQP3, ARFGEF3, ARG2, ARHGAP25, ARHGEF16, ARHGEF3, ARHGEF35, ARHGEF39, ARHGEF5, ARHGEF6, ARID5A, ARMC2, ARMCX2, ARMCX6, ARMH1, ARPP21, ARX, ASB2, ASCC1, ASF1A,
ASIC2, ASL, ASS1, ATF7IP2, ATG5, ATP6V0E2, ATP9A, ATPAF1, ATRNL1, ATXN7L1, B3GALNT1, B3GNT2, B4GALNT3, BAIAP2L1, BARX1, BASP1, BATF, BBS12, BCAS1, BCL11B, BDH1, BET1, BGN, BIK, BIN2,
BMF, BSPRY, BTBD6, BTBD8, BTK, C11orf21, C18orf63, C1orf115, C1orf162, C1orf21, C1orf53, C1QTNF5, C2orf15, C5orf34, C5orf63, C7orf57, CACNA1E, CACNA2D4, CALCB, CALCRL, CALHM2, CALHM6, CAMK4, CAPN2, CAPN3,
CARMIL1, CASP10, CAV1, CBR1, CCDC112, CCDC169, CCDC169-SOHLH2, CCDC187, CCDC71, CCDC81, CCDC91, CCL28, CCL5, CCNA1, CCNB3, CCNO, CD109, CD163L1, CD164, CD180, CD244, CD300A, CD300LF, CD37, CD40,
CD44, CD48, CD55, CD69, CD7, CD70, CD72, CD93, CDC40, CDHR3, CDK6, CDKN1B, CDKN2AIP, CDKN2C, CEBPE, CEP41, CETP, CFAP263, CGAS, CHCHD7, CHEK2, CHIC2, CHST2, CLEC17A, CLEC1B,
CLEC4A, CLMN, CNRIP1, COL10A1, COL14A1, COQ3, CORO1A, COX8C, CPEB2, CPQ, CREBRF, CRISPLD1, CRPPA, CSF1R, CSPG4, CST7, CTBP2, CTSS, CWF19L1, CXCR2, CYB5R4, CYBRD1, CYFIP1, CYP2U1, CYREN,
CYRIA, CYSTM1, CYTH1, CYTH4, CYTIP, DAD1, DAPP1, DCBLD1, DDIT3, DDIT4L, DDO, DDX19B, DEDD2, DEF6, DEMA1, DENND11, DENND1B, DENND1C, DENND2D, DEPDC1, DEPP1, DHCR24, DHX32, DIPK1C, DMAP1,
DNAJC5B, DNAJC6, DOCK8, DOK7, DOP1A, DPF3, DPT, DPYSL3, DRC10, DSE, DST, DTD1, DTWD2, DTX4, DUSP19, DUSP22, DYNC2H1, DYNLT3, DYRK4, DZANK1, ECHDC3, EDA, EDA2R, EEF1AKMT1, EEF1AKMT2,
EFCC1, EFR3B, EGFL7, ELAPOR2, ELF4, ELL3, EMB, ENPP1, EPS8, ERBB2, ERCC4, ERG, ERI2, ERRFI1, ESAM, ESPNL, ETNK2, ETS1, EVPL, EXOC6B, EXPH5, F11R, F13A1, F8A2, F8A3,
FAM177B, FAM185A, FAM219B, FAM53B, FBLN7, FBP1, FBXO43, FBXO44, FBXO8, FCGR2A, FCGR3B, FCGRT, FCHO1, FCHO2, FCHSD1, FCRLA, FECH, FGD3, FGFR4, FLG, FLT3, FMN1, FMNL3, FNBP1L, FOXO3,
FRMD4B, FSD1, FUCA1, FUT7, FZD6, FZD8, GAB2, GABARAPL1, GALNT3, GALNT6, GAPT, GAS1, GAS2L3, GAS6, GAS7, GATAD1, GATM, GCA, GCH1, GCNT2, GDF6, GFI1B, GIMAP8, GJD3, GLIPR2,
GLMP, GLYATL2, GMNN, GNA15, GNG11, GOLGA8N, GOLGA8O, GOLGA8Q, GOLT1A, GOPC, GPC6, GPR132, GPR150, GPR160, GPR174, GPR18, GPR39, GPR82, GPRC5C, GPT2, GSAP, GSTM1, GTF2H2C_2, GTSF1, GYPE,
H1-0, H1-2, H1-3, H2AC11, H2AC21, H2AC4, H2AC6, H2AJ, H2BC12, H2BC15, H2BC17, H2BC18, H2BC3, H2BC4, H2BC5, H4C15, HAAO, HAP1, HBP1, HCK, HENMT1, HERC6, HFE, HHEX, HIVEP2,
HLA-DRB3, HLX, HMCN2, HMX3, HOXA1, HOXA10, HOXA11, HOXA5, HOXA7, HOXA9, HOXC4, HOXC6, HOXD12, HOXD13, HPDL, HPSE, HPSE2, HR, HRNR, HSH2D, HSPA1A, HSPB7, HTATIP2, HTR1F, HTR3A,
HTRA3, ICA1L, ICAM1, ICAM3, IFI30, IFITM2, IFRD1, IFT172, IFT56, IGF2BP2, IGFLR1, IKZF1, IKZF2, IL16, IL1B, IL1RAP, IL1RN, IL21R, ILDR2, INPP5A, INPP5D, INSC, INSM1, IQCC, IQCJ-SCHIP1,
IRAG1, IRAK2, IRAK3, IRF2BP2, IRF5, ISL2, ITGA9, ITGAL, ITGAM, ITGB5, ITPKA, ITPKB, ITPRID2, JADE2, JAKMIP2, JAML, KASH5, KBTBD3, KCNA5, KCNAB2, KCNH8, KCNK10, KCNK6, KCNMB3, KCTD1,
KCTD12, KDM7A, KIAA0040, KIAA1614, KIF1A, KIF24, KLHDC7A, KLHDC8B, KLHL13, KLRC4-KLRK1, KLRF1, KLRF2, KLRK1, KNDC1, KRABD3, LAMA2, LAX1, LCA5, LCN8, LDHC, LDLRAP1, LGALS9, LGR4, LGR5, LGR6,
LILRA1, LILRA2, LILRB1, LILRB2, LILRB4, LIN28B, LINC02798, LIPC, LIPT2, LMO2, LMX1A, LPAR1, LPAR5, LPXN, LRATD2, LRRC15, LRRC2, LRRC34, LSP1, LTK, LY86, LY9, MAGED4, MAN1C1, MAN2B2,
MAP10, MAP3K7CL, MAP7, MAP7D2, MARK1, MAST4, MCAM, MCOLN2, MDFIC, MED14, MEGF10, MEGF6, MEIS1, MEST, METRNL, MFSD1, MGAT4A, MGST2, MICA, MICAL1, MINPP1, MKS1, MLC1, MLH3, MMS22L,
MOB3B, MPEG1, MPO, MPPED1, MPZ, MPZL3, MRS2, MTARC1, MTARC2, MTFR2, MTO1, MYL5, MYO18A, MYO1D, MYO1F, MYO7A, MYO7B, NABP1, NAP1L5, NBPF11, NBPF3, NBPF4, NCAPG, NCEH1, NCF1,
NCF2, NCOA7, NCOR2, NEGR1, NEK3, NELL2, NEO1, NEURL1B, NEXN, NFATC3, NIBAN3, NIPAL3, NIPSNAP3B, NKX3-1, NLRP3, NME5, NMRK1, NOG, NOTUM, NOX3, NPAS2, NQO1, NR3C1, NR3C2, NRN1,
NRP1, NRXN2, NRXN3, NSMF, NT5DC1, NTSR1, NUAK2, NUDT16, NUDT7, NXPE3, OCA2, ODAD2, ODF2L, OGFRL1, OPRL1, OR1L8, OR2B6, OR2W3, OSBP2, OSBPL8, OSR2, OTUD1, OXR1, OXSM, P2RX7,
P2RY1, P4HTM, PAG1, PALLD, PAN3, PANX3, PAOX, PARD3B, PARP15, PBDC1, PBX3, PCDHB16, PCDHGA11, PCDHGA5, PCED1B, PCNX2, PDE3B, PDE4DIP, PDE9A, PDLIM5, PDPN, PEG10, PELI1, PER3, PGLYRP2,
PGM2L1, PHLDB3, PIK3AP1, PIK3CG, PINLYP, PIR, PIWIL4, PKIG, PLA2G4A, PLAG1, PLCB2, PLCG2, PLD4, PLEC, PLEKHA6, PLK2, PNMA8B, PNPLA8, POGLUT3, POT1, PPIC, PPP1R16B, PPP1R3D, PPP2R5C, PPP4R2,
PREX1, PRH1, PRICKLE1, PRKAG1, PRKAR2B, PRKCSH, PRL, PROM1, PRR33, PRRG4, PRSS12, PRSS57, PRXL2C, PSD2, PSMD5, PSTPIP1, PTGER4, PTGS1, PTGS2, PTPMT1, PTPN13, PTPN6, PTPRB, PTPRC, PTPRR,
PWWP2B, PXMP4, QSOX2, RAB28, RAB31, RAB37, RAB4A, RADX, RASA3, RASSF2, RCAN1, RCAN3, RCN3, RETN, REV3L, REXO5, RFESD, RFX8, RGS19, RHEBL1, RHOH, RHOU, RIN3, RIOX2, RIPK3,
RNASE6, RNF146, RNF149, RNF152, ROGDI, RTKN2, RUMY3, RUNDC3B, RUNX2, RWDD2B, S100A10, S100A11, S100A4, S100A6, SALL2, SAMHD1, SAMTOR, SBF2, SCML4, SCN4A, SCT, SEMA3G, SEMA4A, SEMA4F, SEPSECS,
SERINC1, SERINC2, SERPINB1, SERPINB12, SERPINB8, SESN1, SH2D2A, SH2D3C, SH3BGRL2, SH3GL3, SH3TC1, SHISA2, SHOX2, SIDT1, SIGLEC10, SKAP2, SLC12A8, SLC15A3, SLC16A5, SLC18B1, SLC1A4, SLC22A16, SLC25A13, SLC25A43, SLC27A3,
SLC2A3, SLC2A9, SLC30A4, SLC35A4, SLC40A1, SLC41A2, SLC46A1, SLC6A20, SLC6A4, SLC7A7, SLC7A8, SLC8A3, SLC8B1, SLC9B2, SMAGP, SMG9, SMIM29, SMIM8, SMOC1, SMPDL3A, SMTNL2, SNCA, SNX10, SNX20, SOBP,
SOX18, SPAG1, SPART, SPATA6, SPATC1, SPDYE15, SPI1, SPINT1, SPINT2, SPSB1, SPSB4, SQOR, SRGN, SRPK3, SRXN1, ST6GAL1, ST7L, STAC3, STAMBPL1, STAP1, STARD5, STBD1, STIM1, STING1, STK38L,
STPG1, STRIP2, STX1A, STX7, STXBP5, STXBP5L, STYK1, SULT4A1, SUSD3, SYDE2, SYNGR1, SYNJ2, SYNM, SYS1, SYT12, TAGAP, TANC2, TAPT1, TATDN3, TBC1D14, TBX18, TCAF2, TCEAL1, TCEAL4, TCEAL6,
TCEAL9, TCF12, TCF24, TCL1B, TCTN2, TENT5A, TES, TET2, TFDP1, TFR2, TG, TIFAB, TIRAP, TLE3, TLR1, TLR10, TLR4, TLR6, TLR7, TMED7-TICAM2, TMEM128, TMEM168, TMEM185B, TMEM196, TMEM216,
TMEM243, TMEM44, TMEM86A, TMPRSS3, TMTC2, TNFRSF10B, TNFRSF18, TNFRSF1B, TNFSF13B, TNFSF4, TNFSF8, TNS1, TPBG, TPCN1, TRAF3IP2, TREML2, TRH, TRIB3, TRIM14, TRIM23, TRIM36, TRIM39, TRIM4, TRIM58, TRIM63,
TRIM68, TRIM72, TRIQK, TRUB1, TSGA10, TSLP, TTC28, TTC38, TTR, TUBA4A, TUBB2B, TUBGCP2, TUSC3, TWIST1, UACA, UAP1L1, UBALD2, UBE2E3, UEVLD, UMODL1, UNC13B, UNC79, UPK3A, UROC1, USP11,
USP40, USP53, VAMP8, VASH1, VAV1, VIPR1, VNN2, VWA5A, WARS1, WDFY3, WDFY4, WDR35, WLS, WNT8A, XBP1, XPNPEP1, YBX3, YOD1, YPEL2, ZBED8L, ZBTB38, ZBTB43, ZBTB47, ZBTB7B, ZC2HC1A,
ZC3H12D, ZC3HAV1L, ZC3HC1, ZDHHC21, ZFHX3, ZFP36L2, ZKSCAN2, ZKSCAN3, ZMYM2, ZMYM6, ZMYND12, ZNF165, ZNF212, ZNF217, ZNF221, ZNF274, ZNF322, ZNF367, ZNF488, ZNF490, ZNF512B, ZNF518A, ZNF521, ZNF552, ZNF563,
ZNF594, ZNF597, ZNF619, ZNF641, ZNF652, ZNF671, ZNF709, ZNF777, ZNF780A, ZNF792, ZNF83, ZSCAN23, ZXDA

Down-regulated or lower (766):
RANBP3L, ZFAND4, NKAIN4, C1GALT1, ZIM3, ENAH, SCAI, SAMD4A, EMC10, PTPRG, GPR161, DDN, MYCBP2, ATP2B4, PTPRF, NYNRIN, PRKCA, THSD7B, EEF1A2, ANKS1B, KLF4, CDYL2, C8orf89, PLEKHA1, TCF7L2,
PIK3R3, LIMCH1, SEMA6D, ANO2, SYT3, GJD3, ARRB1, ITPR3, DMD, HSD11B1, CYP4V2, CCDC149, HIBADH, KCNJ12, TNFRSF10A, LGI2, ADD2, KLF11, HYDIN, DGAT2, SLC22A23, DSG2, STRADB, GBA3, JPH1,
PYGO1, KCNA3, H3-3B, SOCS4, SLC16A1, HRC, FAT1, HACD1, SLCO5A1, PLEKHA8, E2F5, TRIM71, ZNF528, ERMP1, MMP12, SPATC1L, ATP8A2, KDM5B, LOXL4, ANTXR2, DNAAF3, GPR52, CMBL, SHANK1, VIPR2,
CCDC85A, PRTG, PODXL2, MDK, EXT1, WNK2, SLC44A3, B4GALNT1, VANGL2, FLT1, RPL9, MYH16, CHFR, PRR32, NRP2, ZBED6, AGBL4, FAM221A, KIF12, UCHL1, SH3BP4, RANBP6, KBTBD6, ZNF286A, RAB39B,
JCHAIN, GJA1, ZDHHC14, CD200, MAGED1, ZIC2, FOXA2, WNT3, SDK1, PIP5K1B, FJX1, ZNF615, TRHDE, ZNF415, SERPINB9, KCNA2, ZNF492, SH3RF1, SPRED1, HUNK, FAM13A, SLC9A7, LOC102724560, ENO2, ATP1B1,
C19orf18, CDC42EP4, CAMSAP2, SLC23A1, SLITRK6, ATPSCKMT, IL15RA, HOMER1, TTC3, NID2, GZMA, MUSK, HRK, SOX11, CKAP4, ZSCAN18, SPAG6, KALRN, CDH2, PCSK6, RERGL, SMTN, CRAT, POMGNT2, GARIN6,
ADGRA3, TJP2, ZNF124, BACH2, GARIN5A, TRAF3, HLA-DRB3, CPPED1, ELOVL2, ASNS, TFRC, FRY, MAP1B, AMOT, TACC2, PTPRM, CACNB4, CTNND1, NCALD, ETV4, ZNF814, ZNF257, DENND2A, ZNF704, NCR3LG1,
NEDD4L, IL12RB2, PYGL, KIRREL1, ELFN2, RFX3, MLLT11, ARHGAP29, ZSCAN1, RBFOX2, EML1, CRACD, MXI1, BCL2L11, SYT7, DCHS2, NEK6, RCBTB1, SORBS1, OAT, MAP1LC3C, HMGCS2, MTURN, BNC2, DOCK7,
GJA3, PGCKA1, LDB2, DDX5, NOL4, NDFIP1, PM20D1, EVC2, WWTR1, KANK1, MYO1B, KAZN, SCD, RMDN2, ZNF329, STON1-GTF2A1L, ZNF827, BTNL9, PCDH9, NANP, NFASC, SH3PXD2B, TNNT1, KHDRBS3, UST,
WDR72, ZNF880, MPZ, IRX3, IMPACT, MAT2A, OTUD7B, CNKSR3, CHRNA9, TMEM178B, JCAD, BCAR1, UNC5D, CTNNA1, SPRY4, KDM5D, SLC16A14, GRIA1, CD58, SLC14A1, ZNF135, SUN1, KCNJ2, SLC8A1, SFXN1,
NFYA, DNAJC15, PPFIA4, SLIT2, GBX2, GPR155, SRC, TULP2, ZNF140, PGAP1, BAZ2B, ZNF90, PDE6B, PXYLP1, INHA, CNTNAP2, ISM1, TLN2, AK4, MYH10, ZFP28, ABCD3, MAN1A1, NT5E, GRIK3,
SQLE, DYRK3, NKAIN2, ERAP2, UTY, PDK3, SEPTIN3, RTN4RL1, ADAMTS1, HIPK2, MTSS2, MTCL1, LARGE1, ZC2HC1B, SNRPN, NFIX, MTOR, ZNF483, PON2, LZTFL1, KLHL9, GOLGA8B, TMSB4Y, ACSM1, CHRFAM7A,
SESN3, NT5DC3, TLCD5, C4orf50, MPP3, LRRC14B, IGFBP4, CDCA7L, RAPGEF4, IGSF3, CNTN5, MPG, SORBS2, ZNF610, SALL1, WFS1, MARCKS, ZNF568, AP1S1, CRYBG3, VWC2, CCDC85C, NINL, OBSL1, MN1,
DOCK9, SMURF1, FOCAD, PHEX, CNN3, PTH1R, GLIS3, IL17RD, TUNAR, PRTFDC1, USP46, TIMM8A, MPP7, PHLPP2, PCBP3, ZNF829, ZNF134, DOCK10, BMP3, LRRC3B, PRDM8, GLT1D1, TAFA1, SNCB, LARP6,
GLI3, ZNF462, LHX4, PARVB, KLF5, SRSF1, UGT3A2, DUSP6, ALKAL2, LDLR, ZNF583, PDPK1, PCGF2, SCG2, ZNF385D, GNG2, CNFN, FOXL2NB, BHLHE40, KDM1A, EFNA2, TLE1, SHROOM3, ZEB1, MYLK,
RCAN2, RPL39L, ZNF726, SNURF, FAM171B, KCNJ16, STARD4, UGT8, TBL1Y, PHLDA1, ADAMTS18, FBLN5, PDE1C, ALDOC, FAM110B, EPHA3, ZNF695, ZFY, LONRF3, FAM168A, OPN3, GPRIN3, C14orf132, PHACTR3, TMEM131L,
MS4A1, MAP3K5, PBX1, ALDH1A1, LAMC1, CPA6, XPO1, LRP12, CCT6A, SLC1A3, ARL4C, KCNS3, ITGA6, DPY19L1, LYPD6B, ARNT2, SPEG, PDGFA, ZNF256, DRC11, BIVM, PALS2, SLC9C2, ELFN1, AGAP1,
MDGA2, ZNF418, CORIN, FGFR2, RORA, MTX3, HS3ST3B1, OTUD3, TUB, ALKBH3, ZNF595, FAM162A, SH2D4B, COL27A1, PURB, BEND4, PTGFRN, STEAP1B, ERVH48-1, TXK, DSTN, VANGL1, FOXL2, ZNF608, ZBTB8A,
PANX1, ACE2, TTC9, MRPS17, ANOS1, NUDT11, DNTT, CORO2A, ZNF43, VSTM4, RASEF, BLNK, SLC39A10, FGFR1, RNF130, LAPTM4B, SERPINB6, YPEL4, HERC5, USP9Y, GSPT2, ZNF718, LEPROT, HECW1, FARP1,
NETO2, PRXL2A, ITGA8, IRX1, GLDC, ANKRD50, CALD1, CAVIN4, MDGA1, ACTN1, SLC25A21, ABCA1, ACVR2A, MRPS21, FAM78B, COL6A1, SLC6A6, TNFAIP3, TENM1, SMAD3, CD46, RPS4Y2, RPS4Y1, TMCC3, OTOR,
SLC7A2, ZNF681, FBXW7, GASK1B, SLC16A6, GRK4, DENND5B, ZNF606, SH2D5, PCDH18, TYW2, MKRN3, EID1, GBE1, TANC1, KCNK12, MDM2, CERK, DTX1, DIP2C, SAXO2, C1orf87, RIPOR2, CLCN4, TRMT9B,
CBX3, FAM81A, LDLRAD3, ZNF682, RND3, ANKS6, FAM89A, NFIA, FOXF2, TUBB6, NLGN4Y, HLA-DPA1, HSPA8, GRID2IP, B3GNT5, NAXD, ZNF626, SV2A, FERMT1, FGD1, NRG3, TEX19, TRAF5, COCH, COL4A2,
ZIK1, CD83, AFAP1, EIF1AY, GPHN, CECR2, PTMS, MAGED4, FGF6, SEMA3A, TEAD4, PHF21B, NRIP1, NADK2, FKBP14, HMGCR, TRPC4, LTBP1, ZKSCAN7, GFOD1, IRX2, NKAIN3, RGMB, NAV1, SLC41A1,
VASH2, ST8SIA5, ROPN1B, COL4A1, KLF12, DUSP4, MTAP, ARRDC4, IKZF3, SULF1, SEMA5A, SYT12, ABI2, EDARADD, TRPM8, PTPRD, PTPN3, NREP, ACSM3, PYROXD2, ACVR2B, CNKSR2, PPP1R14C, PLCB4, PAWR,
PLCG1, ZNF737, POGLUT2, RRBP1, DCBLD2, ARK2C, ETV5, ANGPTL2, MCC, NPY, TP53INP1, LIFR, PATJ, BNIP3, ZNF544, PTK2, GPR137B, ABCG2, CTNNA2, APP, PPY, C3orf52, DKK1, CACNA1H, ERCC6L,
RNF182, CTIF, IFNW1, LRIG1, CPNE7, TCERG1L, EPM2AIP1, MAP3K1, SCD5, ARHGAP10, ECE1, FAM171A1, SDK2, WT1, JAKMIP1, DEF8, AGPAT3, ZNF582, AREG, GRK3, MEX3A, GREB1, RORB, MED12L, HMGCS1,
CABLES1, TMPRSS4, CDKN2A, AGK, TMEM231, SATB1, DACT1, LSM14B, CEMIP2, AFF2, PARD6G, TENM4, FOXI3, ZNF486, ZNF677, SLAMF1, TLCD3A, PXDN, RABGAP1L, ZNF532, NXN, HHIP, F2R, PARP1, BAG3,
SMAD9, PDZRN4, KCNH2, DDAH1, WIPI1, OBSCN, DRAXIN, SLC6A19, PPIA, ANO1, SPTA1, IGFN1, TNFRSF21, SLC19A2, ATP10D, CD276, CDK5R1, PTGER2, CACNG4, CCNJL, IER3, CDH5, XK, MXRA7, APCDD1,
CREB5, AMOTL2, CYCS, HSPA5, BCL11B, RIBC2, PLS3, FZD9, WNT16, COMMD3-BMI1, COBL, ABCA5, DACH1, LHFPL2, ARHGAP9, YES1, SYNPO2, SPTLC3, RAPGEF5, AKAP12, GOLGA6L9, TRIB2, ABCE1, FAM20C, JMY,
SYCP2L, GOLM1, MSH6, GLP1R, B4GALT5, EPAS1, EBF2, SEMA6B, SLC35E3, HNRNPLL, TUSC1, GALNT12, DDX3Y, P4HA1, ROBO1, GALNT14, SOX1, TLE4, SYNPO, MEGF11, ERO1B, ZNF287, MSANTD3-TMEFF1, FGF9, ABHD12B,
SEC11C, PEAK1, INPP4B, EGR1, ADAMTS12, PRKCZ, NDRG4, RASAL2, ENOX1, FOSL2, MTNR1B, SLC27A2, CFH, TBC1D3E, INSIG1, KIAA1217
